Organism: Homo sapiens
Source: Harmonizome dataset LINCS L1000 CMAP CRISPR Knockout Consensus Signatures
Set type: gene perturbation
Association: gene-gene associations by differential expression of gene A following perturbation of gene B
Measurement: gene expression by L1000 assay

Increased expression (250):
ZDHHC6, SCD, CXCL9, TNC, SPOCK1, CXCL13, STAT1, TGFBI, SERPING1, GRWD1, DACH1, NPY, ENO2, TBC1D4, CHI3L1, RAPSN, TCL1A, TM7SF2, CCL21, CXCL14, CCL19, SERPINA1, GARS1, BASP1, YBX3,
CIAO3, EPHB2, GNAS, MMP9, GPI, TBC1D16, DDR2, FADS1, H1-0, ENTPD4, UBL3, GOLM1, GAPDH, PLOD2, USP7, PSIP1, TGM2, PCNA, IDH2, SMCO4, HMGCS1, SH3BP4, FPGS, CD27, MAP3K5,
LYZ, MTARC1, FASN, GPX1, PIEZO1, SLC7A1, NT5DC2, TIMM22, MMP3, NUP85, MYBL2, PGAM1, F12, REG1A, CRIP2, IRS2, BRD3, ZBED1, GPC4, PSD3, KIF20A, NHS, VPREB3, IFI30, TMEM131L,
TNIP1, CCDC92, CD79A, ACSL1, AKT1, KDM5D, DBN1, ARHGEF18, GTF2IRD1, SORBS2, PKM, TEX10, RAB13, FKBP11, DEFA6, PGD, REG1B, PASK, ALDH2, PRKCA, IL7R, GNAI2, NUDT1, SPCS3, ITGA5,
TCN1, INHBA, POU2AF1, KCNS3, LIPG, FCGR3B, HMGA1, TACC3, DNMT3A, PACSIN2, CLC, ACTN1, CTNNBL1, SLC25A15, CXCL1, HMGB1, PF4, DIAPH1, CD2, GCNT1, TMX4, MAN1C1, IKZF1, PLA2G4C, IDH3B,
LONP1, SLC25A14, S100A8, CXCR4, PTK2, GARRE1, FOXM1, PLA2G2A, PXDN, CD320, LTBP2, ZBTB18, HSD17B6, POLE, ARPP19, TMEM158, NPY1R, CEP68, SNRPB, GLB1L2, POLR1D, TLCD3A, DEPP1, HMG20B, YARS1,
DSE, ESD, CENPB, EIF1AY, TJP2, SOD2, LYPD3, PYGB, DHCR7, USP10, ZDHHC18, QPCT, PLS3, HLA-DMB, DUOX2, H2AX, BCR, RPN2, PAK1, ZC3H13, C1R, PIK3IP1, DEFB4A, PTTG1, SEMA4D,
GAL, ELK3, H1-10, LTB, HOMER2, LXN, CTNND1, SRPRA, LOXL2, ALDH3A1, MIOS, RNF130, KCNN1, CRISPLD2, CCNI, IMPDH2, PCDH9, GZMK, ENO1, MCUB, OLFM4, ECPAS, CHMP4A, LRP4, CYFIP1,
CYTH1, TMSB15A, DHCR24, EIF6, RNF43, SLC37A4, VARS1, OSBPL8, LRBA, HYAL2, SLC1A1, CSNK1G2, CRYM, TGFBRAP1, BANK1, TRIM28, ELOVL5, TSPAN4, ENTPD6, ENOPH1, REXO2, PLN, PLCB3, DPEP1, TSPYL4,
CCNB1IP1, MTA1, YIF1A, BRCA1, SREBF2, PMEL, TBCD, FBL, BUB3, PPP1R7, PIH1D1, DNAJA3, PRKAR2B, UBR7, MSMO1, RUBCNL, HLA-DPA1, MICU2, NUMA1, PDZK1IP1, NOP56, CLGN, COG4, ELOVL6, MMP12

Decreased expression (249):
PEG10, AKR1C3, CASP2, BHLHE41, SERPINB2, CLEC2B, TGFBR3, SCGB2A1, EIF5A, CRYAB, AQP1, SELENOP, XIC, CX3CR1, PHLDA1, RAB11FIP1, FOLR1, MCL1, LGALS3, VNN1, FEZ1, MYOF, GPM6B, ADAM10, TKTL1,
TFAP2C, HPGD, AZGP1, PEG3, MT1E, APOD, IER5, IGF2BP3, F2RL1, DHRS2, ABCG2, NT5E, ATF3, TNNT1, MT1F, GATA6, WT1, ADIRF, AHR, PTHLH, SGCE, CASP10, NPIPB3, ERBB4, MYCBP,
STK10, PRSS21, APOBEC3G, KLK5, DEFB1, MAMLD1, ATP6V1C1, CTTN, CD36, PRNP, DLK1, SNX11, IFI6, TACSTD2, CFD, TMEM176B, EXOC5, RTP4, GUSBP3, RNASE1, AMIGO2, PTGER4, GALC, CARMIL1, AOC1,
PNMA8A, MGLL, MAGED2, RCAN1, PDZD2, EGR2, IFI27, KRT15, CD96, H2BC5, OGT, LY6E, SS18, C21orf91, COL3A1, SNAPC1, SNAI2, KRT19, HOPX, AREG, CLU, FCGBP, PDCD6, PADI2, BCHE,
RPS6KA5, AGPS, GNA13, KYNU, TRPS1, BBOX1, PRAME, ERAP1, PPARG, EMP1, ANXA1, DKK1, CASP1, RAB8B, TANK, S100B, TMEM100, SYNGR3, BEX1, MARCKS, KRT23, ESR1, SCGB1D2, POLR2K, NRCAM,
MT1M, GTF2H2B, ITM2A, TAF9B, CD164, MXRA5, KCTD12, PTPRN2, ZFPM2, RCAN2, PMAIP1, KRT14, POSTN, MT1X, SLC30A1, MAGEA3, SLC2A10, WASL, P2RX4, ADGRG6, ZNF395, MAGT1, PSMD10, DAZAP2, TGFBR2,
LCP1, POLG2, MGST3, RBBP8, CMAHP, ID2, ALDH1A1, TRAM1, CGRRF1, FOSL2, SLC25A24, TSPAN7, DMD, ETS1, TOX, SCRG1, OSR2, SELENBP1, RALA, FEM1C, IL18, MRPL13, HOXD1, PELI1, SGPP1,
HIPK3, THBS1, ARHGEF3, LAMA2, HTRA1, CFLAR, SSX1, TM2D1, EIF2S3, HBEGF, SFRP1, DCBLD2, MAGEH1, MAGEA1, GASK1B, IL10RB, GSTM3, CA4, PDGFC, HDAC9, PIP, OPN3, RGCC, SLC1A3, PLP1,
RNFT1, INAVA, EFHD1, EGFL6, CP, MAGEA12, EDN1, ARF6, MPC2, SPINK2, CRABP2, MUC16, IL1A, TMEM50B, RBBP4, CRK, ID4, KRT5, GPM6A, PTN, RNF125, UBE2H, C3AR1, PDGFD, RAB9A,
NR0B1, TFF2, CDKN2A, SPATA20, OAT, GTF2I, UCHL1, OXTR, HOXB6, LSM5, CCNA2, SCAMP1, S100A11, SLC17A5, RAB40B, LPCAT1, CTSS, SFRP4, PUF60, CPM, TMEM14A, UBA6, ASPA, MATN2

Gene list: S100A6
S100 calcium binding protein A6. The protein encoded by this gene is a member of the S100 family of proteins containing 2 EF-hand calcium-binding motifs. S100 proteins are localized in the cytoplasm and/or nucleus of a wide range of cells, and involved in the regulation of a number of cellular processes such as cell cycle progression and differentiation. S100 genes include at least 13 members which are located as a cluster on chromosome 1q21. This protein may function in stimulation of Ca2+-dependent insulin release, stimulation of prolactin secretion, and exocytosis. Chromosomal rearrangements and altered expression of this gene have been implicated in melanoma. [provided by RefSeq, Jul 2008] (NCBI Entrez Gene Database, 6277)
Link: https://ncbi.nlm.nih.gov/gene/6277
